CPC014 PC3 24H-s1222-10.0
Homo sapiens, Enrichr library LINCS L1000 Chem Pert

Set type: genes differentially expressed after treatment with a drug or compound
Resource: https://clue.io/

Up-regulated or higher (81):
- ACACA (acetyl-CoA carboxylase alpha)
- ADA (adenosine deaminase)
- AGK (acylglycerol kinase)
- AK2 (adenylate kinase 2)
- ALDH4A1 (aldehyde dehydrogenase 4 family member A1)
- ALDH9A1 (aldehyde dehydrogenase 9 family member A1)
- ALDOA (aldolase, fructose-bisphosphate A)
- ALG12 (ALG12 alpha-1,6-mannosyltransferase)
- AMPD3 (adenosine monophosphate deaminase 3)
- ANGEL2 (angel homolog 2)
- AP1S1 (adaptor related protein complex 1 subunit sigma 1)
- AP3S2 (adaptor related protein complex 3 subunit sigma 2)
- APOE (apolipoprotein E)
- ARHGEF17 (Rho guanine nucleotide exchange factor 17)
- ATF4 (activating transcription factor 4)
- ATP2B1 (ATPase plasma membrane Ca2+ transporting 1)
- ATP8A1 (ATPase phospholipid transporting 8A1)
- BHLHE40 (basic helix-loop-helix family member e40)
- BTD (biotinidase)
- CA2 (carbonic anhydrase 2)
- CAPRIN1 (cell cycle associated protein 1)
- CASP6 (caspase 6)
- CDC14A (cell division cycle 14A)
- CDC14B (cell division cycle 14B)
- CEBPD (CCAAT enhancer binding protein delta)
- CFLAR (CASP8 and FADD like apoptosis regulator)
- CLASP2 (cytoplasmic linker associated protein 2)
- CLEC16A (C-type lectin domain containing 16A)
- CLEC1B (C-type lectin domain family 1 member B)
- CLN5 (CLN5 lysosomal BMP synthase)
- CNOT7 (CCR4-NOT transcription complex subunit 7)
- CTAGE11P (CTAGE family member 11, pseudogene)
- DNAJC6 (DnaJ heat shock protein family (Hsp40) member C6)
- DPY19L4 (dpy-19 like 4)
- DUSP22 (dual specificity phosphatase 22)
- EEF1E1 (eukaryotic translation elongation factor 1 epsilon 1)
- EI24 (EI24 autophagy associated transmembrane protein)
- EIF4G3 (eukaryotic translation initiation factor 4 gamma 3)
- ELP4 (elongator acetyltransferase complex subunit 4)
- ENDOD1 (endonuclease domain containing 1)
- ENPP1 (ectonucleotide pyrophosphatase/phosphodiesterase 1)
- EXD3 (exonuclease 3'-5' domain containing 3)
- EXT2 (exostosin glycosyltransferase 2)
- FRS2 (fibroblast growth factor receptor substrate 2)
- FUBP1 (far upstream element binding protein 1)
- GET3 (guided entry of tail-anchored proteins factor 3, ATPase)
- GUCY1B1 (guanylate cyclase 1 soluble subunit beta 1)
- GUCY1B2 (guanylate cyclase 1 soluble subunit beta 2 (pseudogene))
- H2BC8 (H2B clustered histone 8)
- HERC5 (HECT and RLD domain containing E3 ubiquitin protein ligase 5)
- HUS1 (HUS1 checkpoint clamp component)
- IKBKB (inhibitor of nuclear factor kappa B kinase subunit beta)
- INTS3 (integrator complex subunit 3)
- ITGB5 (integrin subunit beta 5)
- KAZALD1 (Kazal type serine peptidase inhibitor domain 1)
- KIF2C (kinesin family member 2C)
- MISP (mitotic spindle positioning)
- NFATC4 (nuclear factor of activated T cells 4)
- NRG1 (neuregulin 1)
- OXA1L (OXA1L mitochondrial inner membrane insertase)
- PEX5L (peroxisomal biogenesis factor 5 like)
- POP4 (POP4 ribonuclease P/MRP subunit)
- POU5F1P4 (POU class 5 homeobox 1 pseudogene 4)
- PPIA (peptidylprolyl isomerase A)
- PPP1R17 (protein phosphatase 1 regulatory subunit 17)
- PRG4 (proteoglycan 4)
- PTGDR (prostaglandin D2 receptor)
- RANBP9 (RAN binding protein 9)
- RIT1 (Ras like without CAAX 1)
- RPAIN (RPA interacting protein)
- RPL28 (ribosomal protein L28)
- RTL8C (retrotransposon Gag like 8C)
- SKP1 (S-phase kinase associated protein 1)
- ST8SIA3 (ST8 alpha-N-acetyl-neuraminide alpha-2,8-sialyltransferase 3)
- STK10 (serine/threonine kinase 10)
- SUB1 (SUB1 regulator of transcription)
- SYDE1 (synapse defective Rho GTPase activating protein 1)
- TALDO1 (transaldolase 1)
- TMEM230 (transmembrane protein 230)
- TP53 (tumor protein p53)
- WDR83OS (WD repeat domain 83 opposite strand)

Down-regulated or lower (76):
LHX1, IGFALS, CD320, ATP13A3, GRN, DNAH9, IFNA2, CDH18, ZC2HC1C, GUCY1A2, AMH, ADH5, ATXN10, GABRG2, CNIH1, GAPDH, DUS2, ESS2, ASRGL1, ITGB3BP, DYNLL1, JMJD7, ALOX12, BBS4, AP1M2,
STAT5B, BMP1, BCAR3, ANKLE2, FCMR, ABHD11, MICALL1, CHST3, PAICS, ARAP3, FOLH1, OARD1, PTK2, TIMM9, ABHD14A, AURKA, BTC, ERG28, CROCC, HLTF, CPNE6, GRID2, EED, BCL6, SNCA,
AGGF1, CETP, COASY, CD86, GPX7, GFI1B, ALOX12B, B4GALT4, MYCBP, CDC16, ANXA5, ANKHD1, ATP6V1D, XYLB, GGTLC2, NRBP1, CHRNA3, CAT, SMC4, STMN1, PTPRC, CANT1, ATP5F1C, CFLAR, CHMP6,
CCL8
